# Ralimetinib dimesylate_COLO 205

Organism: Homo sapiens
Source: Harmonizome dataset Tahoe Therapeutics Tahoe 100M Perturbation Atlas
Set type: drug perturbation
Association: gene-drug perturbation associations by differential expression of gene following drug perturbation
Measurement: gene expression by RNA-seq

Ralimetinib dimesylate perturbation in COLO 205 cell line (Tahoe Therapeutics)

Increased expression (100):
GCLC, MBNL2, TRERF1, NAALADL2, AKAP13, HKDC1, ATXN1, MCU, SEPTIN9, USP54, BBS9, RAD51B, LRCH1, HSP90AA1, SMAD3, PPP1R15A, PRELID2, NCKAP5, SERINC5, RGS6, PPARGC1A, INTS6, RASEF, LURAP1L, SNX29,
POF1B, SMYD3, CDHR2, DPP4, MBNL1, PERP, IMMP2L, LIPH, FGD4, TACC2, WWOX, MAP2K6, MGAT5, BCAS1, KRT8, SLC35D4, JMJD1C, TMEM65, GLRX3, ATM, HIVEP2, GOLM1, ALCAM, PTPN22, ASIC4,
PRAG1, CRIM1, IRS2, SET, STX3, SLC22A23, SLK, MAP3K20, KIAA1217, RAP1GDS1, NCEH1, MCTP1, RAB30, RFX2, PCBP2, STYXL2, TOGARAM1, CPT1A, LPP, DNAH5, TMEM63A, CCDC122, FARP1, WDR70, C3orf52,
TNRC6B, SEMA4A, MACROD2, CDC73, MGLL, MCM3, ALG11, GRIPAP1, NT5DC3, CHFR, WEE1, PHF3, RFFL, TGFBR3, NHLRC3, GTF2E2, FNIP1, EPHB2, CORIN, MFAP1, SORL1, LRPPRC, ABCC2, SYNJ2, CD70

Decreased expression (100):
- GAPDH (glyceraldehyde-3-phosphate dehydrogenase)
- HSP90B1 (heat shock protein 90 beta family member 1)
- TPT1 (tumor protein, translationally-controlled 1)
- EPSTI1 (epithelial stromal interaction 1)
- B2M (beta-2-microglobulin)
- HSPA5 (heat shock protein family A (Hsp70) member 5)
- NDRG1 (N-myc downstream regulated 1)
- ZMYND8 (zinc finger MYND-type containing 8)
- PTMA (prothymosin alpha)
- TXNIP (thioredoxin interacting protein)
- FNDC3B (fibronectin type III domain containing 3B)
- RNF213 (ring finger protein 213)
- STAT1 (signal transducer and activator of transcription 1)
- HLA-B (major histocompatibility complex, class I, B)
- BTBD9 (BTB domain containing 9)
- XAF1 (XIAP associated factor 1)
- AREG (amphiregulin)
- ELF3 (E74 like ETS transcription factor 3)
- PARP14 (poly(ADP-ribose) polymerase family member 14)
- IFNGR1 (interferon gamma receptor 1)
- UBC (ubiquitin C)
- RBM39 (RNA binding motif protein 39)
- H1-0 (H1.0 linker histone)
- IFI6 (interferon alpha inducible protein 6)
- EIF1 (eukaryotic translation initiation factor 1)
- RPS6 (ribosomal protein S6)
- ANKHD1 (ankyrin repeat and KH domain containing 1)
- LYZ (lysozyme)
- FNDC3A (fibronectin type III domain containing 3A)
- SLC38A1 (solute carrier family 38 member 1)
- PKM (pyruvate kinase M1/2)
- NFAT5 (nuclear factor of activated T cells 5)
- RRBP1 (ribosome binding protein 1)
- DNAJC3 (DnaJ heat shock protein family (Hsp40) member C3)
- RAB7A (RAB7A, member RAS oncogene family)
- B4GALT5 (beta-1,4-galactosyltransferase 5)
- IFI27 (interferon alpha inducible protein 27)
- P4HA1 (prolyl 4-hydroxylase subunit alpha 1)
- GOLGB1 (golgin B1)
- TM4SF1 (transmembrane 4 L six family member 1)
- PABPC1 (poly(A) binding protein cytoplasmic 1)
- ATP1B1 (ATPase Na+/K+ transporting subunit beta 1)
- MX1 (MX dynamin like GTPase 1)
- PTBP3 (polypyrimidine tract binding protein 3)
- PLSCR1 (phospholipid scramblase 1)
- NT5C3A (5'-nucleotidase, cytosolic IIIA)
- DHRS3 (dehydrogenase/reductase 3)
- EGR1 (early growth response 1)
- IFIT3 (interferon induced protein with tetratricopeptide repeats 3)
- CPEB4 (cytoplasmic polyadenylation element binding protein 4)
- SP100 (SP100 nuclear body protein)
- HLA-C (major histocompatibility complex, class I, C)
- SQSTM1 (sequestosome 1)
- PAN3 (poly(A) specific ribonuclease subunit PAN3)
- NF1 (neurofibromin 1)
- GCC2 (GRIP and coiled-coil domain containing 2)
- ERRFI1 (ERBB receptor feedback inhibitor 1)
- SSH2 (slingshot protein phosphatase 2)
- ACTG1 (actin gamma 1)
- PATJ (PATJ crumbs cell polarity complex component)
- P4HB (prolyl 4-hydroxylase subunit beta)
- TMSB10 (thymosin beta 10)
- MX2 (MX dynamin like GTPase 2)
- STS (steroid sulfatase)
- POLR2A (RNA polymerase II subunit A)
- ZNF292 (zinc finger protein 292)
- ASH1L (ASH1 like histone lysine methyltransferase)
- TM9SF2 (transmembrane 9 superfamily member 2)
- CCNL1 (cyclin L1)
- EGLN3 (egl-9 family hypoxia inducible factor 3)
- RABGAP1L (RAB GTPase activating protein 1 like)
- EPCAM (epithelial cell adhesion molecule)
- RPL34 (ribosomal protein L34)
- EPS8 (EGFR pathway substrate 8, signaling adaptor)
- RNF43 (ring finger protein 43)
- WSB1 (WD repeat and SOCS box containing 1)
- STAT3 (signal transducer and activator of transcription 3)
- DDX60L (DExD/H-box 60 like)
- ADAR (adenosine deaminase RNA specific)
- NRIP1 (nuclear receptor interacting protein 1)
- ZMYM2 (zinc finger MYM-type containing 2)
- ERO1A (endoplasmic reticulum oxidoreductase 1 alpha)
- SCD (stearoyl-CoA desaturase)
- HM13 (histocompatibility minor 13)
- AP3B1 (adaptor related protein complex 3 subunit beta 1)
- RIGI (RNA sensor RIG-I)
- SLC12A2 (solute carrier family 12 member 2)
- RAB1A (RAB1A, member RAS oncogene family)
- ZFP36L1 (ZFP36 like 1 zinc finger CCCH-type)
- PRRC2C (proline rich coiled-coil 2C)
- SORBS1 (sorbin and SH3 domain containing 1)
- STAU1 (staufen double-stranded RNA binding protein 1)
- GNAS (GNAS complex locus)
- YWHAZ (tyrosine 3-monooxygenase/tryptophan 5-monooxygenase activation protein zeta)
- GFPT1 (glutamine--fructose-6-phosphate transaminase 1)
- CANX (calnexin)
- RHOBTB3 (Rho related BTB domain containing 3)
- ZFAND3 (zinc finger AN1-type containing 3)
- FBXO11 (F-box protein 11)
- PDIA3 (protein disulfide isomerase family A member 3)
